Gene set: PRRX1
Species: Homo sapiens
Database: Harmonizome dataset LINCS L1000 CMAP CRISPR Knockout Consensus Signatures
Description: paired related homeobox 1. The DNA-associated protein encoded by this gene is a member of the paired family of homeobox proteins localized to the nucleus. The protein functions as a transcription co-activator, enhancing the DNA-binding activity of serum response factor, a protein required for the induction of genes by growth and differentiation factors. The protein regulates muscle creatine kinase, indicating a role in the establishment of diverse mesodermal muscle types. Alternative splicing yields two isoforms that differ in abundance and expression patterns. [provided by RefSeq, Jul 2008] (NCBI Entrez Gene Database, 5396)
Link: https://ncbi.nlm.nih.gov/gene/5396
Set type: gene perturbation
Association: gene-gene associations by differential expression of gene A following perturbation of gene B
Measurement: gene expression by L1000 assay

Increased expression (250):
S100A8, S100A9, CD9, HS2ST1, GNAS, PROM1, PAN2, LPAR6, TXNDC9, IFITM1, FCN1, NFATC3, DPYD, PLBD1, LYZ, FST, IFITM3, NMU, VCAM1, AK4, TSPAN4, CCR5, NREP, ALOX5, ADORA2B,
HACD1, LGALS13, RPA3, TMEM158, PRUNE2, CHI3L1, SRD5A1, GCA, MMP9, KLHDC3, LSM2, IFRD2, COPS7A, NUCKS1, KLRB1, CCNB2, HDAC9, BCAS3, BIRC5, OLFM4, PECR, CEMIP, ZBED8, RFC2, CDC42EP3,
DEK, SLC47A1, IFITM2, TIPRL, MAL, CEBPA, DCXR, PCYOX1L, GSAP, SNCA, CD52, CD2, LTA4H, DLGAP5, PTPRO, CYBB, MSMO1, PIMREG, PTGS2, GZMK, GPR65, RNF5, SV2A, WDR7, ENO2,
ARRB2, FCER1A, LCN2, GNG4, BTN3A3, AP1S2, KIF20A, GANAB, MRPS18B, CKAP4, CEACAM8, POLR2L, LTF, DLEU1, GCHFR, CAMP, MMP8, LSP1, HAUS4, PSRC1, BCHE, CHKB, FCGR2B, RLIG1, ITGAE,
PRKACB, IFNAR1, GEMIN2, CDH3, CCNA2, TRMT5, BPI, ELOVL6, PSME1, MMP7, EVI2A, FGFBP1, MAT2B, CD48, NUAK1, CLEC7A, PCP4, DLK1, SLC2A4RG, S100A2, HADHA, DENND2B, CD69, NDUFA9, IDH2,
CLEC5A, ARHGAP15, CPVL, HMGN4, ZDHHC4, RNF130, UQCRFS1, TGFBI, CCR2, FAM234B, FPR1, PPT1, STEAP3, NSL1, GLO1, CDH6, PRIM1, SLC37A4, TRMT2B, GTPBP8, SLC15A2, GGH, RPRD1A, CHIT1, POLE3,
S100A12, DET1, CS, LAIR2, ANXA3, ESD, PRKD1, ADK, BCL11A, SLC6A8, L1CAM, ASH2L, LOX, GAS1, SAMHD1, COQ2, AGPAT1, BEX3, HBD, TIMM22, POLR2I, ASGR2, FCMR, ALG6, GPR18,
CXCL1, ITGB3BP, PRKD3, SEPTIN9, EBAG9, DOK5, CDKN2C, ENC1, NFE2, CDC7, PRSS21, GINS1, ZNF652, ELP4, IFT52, SLCO1B3, P3H2, ALDH6A1, NIBAN1, CD4, SEMA3C, TMEM45A, MUC16, MTHFD1, AURKB,
INSIG1, CEP70, NSG1, ACTN1, TMEM187, CRIP2, TRIB2, MLF1, PDE3B, DCK, CSRP3, DCAF16, CSGALNACT1, MIS12, DYRK4, SPCS3, SLC5A6, DCT, TSPAN31, PIGP, PON3, KYAT3, SSX2IP, SVIL, IL1RAP,
RGS10, KCNN4, GATD3, GTF3A, CCNB1IP1, BHMT, CYP4F3, PPBP, TMX1, ADD3, CYP27A1, DHRS3, ADSL, PKM, KMO, SORT1, PKIA, LAPTM4B, PCLO, NELL1, COG2, TIMM9, DCUN1D4, SIRT5, HMMR

Decreased expression (250):
SPRED2, SPINK1, CRIP1, TFF3, PLAAT3, APOD, MAP7, HSPB8, IFI27, METRN, GAB2, AZGP1, COL15A1, TBX3, DUSP5, ENPP2, SCGB2A2, HOPX, TUBB2A, ANO1, AMDHD2, EEF1A2, COL14A1, HSPA1A, RGS5,
HMOX1, IGFBP6, ADAMTS5, STAT3, DOCK9, SPARCL1, CLU, ADIRF, EZR, CBX1, MGLL, HTATIP2, TFF1, SLC7A11, SPAG9, TPD52, DST, CA2, IER5, MTUS1, GPRC5A, AGR2, SCGB1D2, AKR1C3, RBM47,
FIS1, INSR, S100P, RAB40B, NTRK2, AKR1B10, PDZK1, LAMA2, PAK1, CLEC3B, CDKN1A, SWAP70, AFF1, MBOAT7, TSPAN8, ZDHHC11, NEAT1, TTC39A, PCSK5, TAOK3, RASSF2, PMP22, KLF6, HSPA4L, CRYAB,
MLLT11, OSR2, MTCL1, LAMP5, ISG20, ARHGAP29, SLC30A1, TPD52L1, AREG, CFD, TCTA, DNAJB2, SGK1, SELENOP, ZEB1, PLPP2, FNBP1, CCN2, CYTH1, MATN2, PDK4, DDX21, RAPGEF2, IGF2BP3, STK26,
SPTBN1, MAGEB2, MSX1, DYNC1H1, NOTCH2NLA, RNASE1, HIP1R, UCP2, SASH1, TENT5A, PLK2, SECISBP2L, VWF, HEPH, XIC, GRIA2, LMO2, MIR22HG, IGF2R, GPR137B, PERP, TACC1, AADAC, GCNT3, MGP,
FGF13, CFH, MX1, ARHGEF7, PNN, MBD1, SEMA6A, KLF4, JMJD1C, EPB41L3, CDH5, HECA, RUFY3, JAK1, FHL2, MSN, PNISR, PHIP, MSMB, PPFIA1, EFHD1, MFAP5, STC2, UBA1, GRAMD2B,
AKR1C1, SFTPB, VSTM4, SLC39A6, OGN, FBLN2, ATF3, RHOD, ISG15, PCDH17, DAAM2, AHNAK, ETNK1, ISLR, TIPARP, PSMD11, GATM, CLNS1A, PELI1, SPON2, HSD17B2, DPP4, RAB11FIP1, COL4A2, CES1,
PALLD, TYMS, COBL, KLK6, GOLGA8H, SULT1C2, STC1, TRIO, FYN, FNDC3B, RASA4, LGALS4, LSM5, ETS2, AKAP8, CALCOCO2, SCUBE2, KLK5, RRAGC, GPRC5B, TXN, ARID4B, RUBCN, NPY1R, APOLD1,
CLDND1, EVA1B, MAST4, PBX3, TSC22D2, COL4A1, FASTKD5, NFE2L1, NID2, AKAP12, TPPP3, PMAIP1, POSTN, MALL, GADD45B, GOLM1, KRT8, OGT, ENPEP, PINK1, TXNRD1, SERPINA3, EMP1, VCP, IFNGR1,
PSMD4, YBX3, UBR5, KCNK1, TM4SF4, RNF128, MUC13, VPS13C, C1S, ITGAV, RFTN1, TBL1XR1, EDN3, TSPAN13, TACC2, SMARCA2, EPCAM, BAG3, CCT3, UGT8, PLA1A, DHRS2, HSPA6, ACADVL, RPS6KA2
